Organism: Homo sapiens
Source: Enrichr library LINCS L1000 Chem Pert
Set type: genes differentially expressed after treatment with a drug or compound
Resource: https://clue.io/

Up-regulated or higher (118):
WASHC3, RFX1, C6orf62, GRTP1, DICER1, PRCP, COPZ2, ACSF2, CTBP1, FZD1, CCL25, PPP1CC, PAX8, FNBP1, REG1CP, UBQLN2, GUF1, PLCE1, MPIG6B, PTK2B, DCAF10, HSP90B1, DVL1, ADH5, RAP1GAP,
EPOR, SYK, ANP32A, RFC2, PAX4, CYP51A1, NR0B2, CLDN7, CDH3, ERG, CAPN10, EIF4B, ATXN10, ALDH18A1, C5, AP2S1, NABP1, HSPH1, ELAC2, FOXRED2, TGFB2, DNTTIP2, DOCK9, GEMIN4, TMCO1,
TCERG1, TRIM13, NUSAP1, PSORS1C2, BSPRY, GRID2, HSD17B11, MPC2, SOX11, ASRGL1, XK, IFNA2, CELF3, BCR, BBX, MNAT1, CACNG5, IGHM, SLC30A10, PLSCR2, VWA7, THAP11, JPT2, NPHP4, FERRY3,
DNAJC24, HOMER2, ESR1, KIF5C, NREP, ANXA4, HNF4G, AAK1, POLG2, DENND5B, HEMK1, PKP3, CCDC59, CA14, FBXL12, AGO2, ATP11A, FSCN1, UBE2C, AQP1, BCL2L14, HGD, GTF2H2B, CFH, CACNG4,
CTF1, C11orf71, DIXDC1, TEX15, PRPH, RHOV, ADCYAP1, FOXC2, GK2, CORIN, PLXDC1, PCDH7, ZNF512B, ADCY2, ARID5B, CALM3, COQ8A, CD244

Down-regulated or lower (83):
ACOT7, ACSBG1, ADO, AHCYL2, AJAP1, AKT1, ALOX5AP, AMACR, ARHGEF12, ASB1, ASGR1, ATF7IP, ATP5MG, ATP5MJ, B3GALT1, BCKDHB, BCLAF1, BHLHE40, BNC2, BRDT, CACNA1I, CANT1, CANX, CARD10, CASKIN2,
CCDC33, CCDC40, CCL5, CD164, CD81, CDKN2D, CEP97, CHIC2, CHN2, CLCA2, CLEC7A, CNTLN, COL10A1, COPB2, COPS7B, CSPG4, CUL3, DAXX, DCAF8, DEGS1, DLK1, DNAH3, EFNA4, EGFR, EHMT1,
EIF5A, ENOPH1, EP300, ESRRA, FBXO38, FH, GAPDH, GP2, GPATCH3, GRIK3, GYPA, HK3, HLA-DMA, HNRNPDL, HROB, IGF2R, KIAA0509, LINC01565, LSR, MAPKAPK2, NGRN, OXCT1, POP4, PSME2, RFX5,
RNMT, STAT5B, STX4, TIMM17B, TP53BP1, TSPAN3, WHRN, ZNF451

Set: CPC018 A375 6H-puromycin hydrochloride-10.0
